Mozavaptan_HepG2/C3A
Homo sapiens, Harmonizome dataset Tahoe Therapeutics Tahoe 100M Perturbation Atlas

Mozavaptan perturbation in HepG2/C3A cell line (Tahoe Therapeutics)

Set type: drug perturbation
Association: gene-drug perturbation associations by differential expression of gene following drug perturbation
Measurement: gene expression by RNA-seq

Increased expression (100):
SERPINA1, SERPINE1, ENO1, C3, SERPINA3, DSPP, TF, HSP90AB1, SPTBN1, DDIT4, ERRFI1, HIVEP2, PLOD2, VEGFA, LDHA, IGF2BP2, DTNA, INSIG2, PLIN2, FHIP1A, RPL41, AKAP12, GBE1, ROBO1, BHLHE40,
SLC38A2, AFDN, ERO1A, ID2, MYO1B, HNRNPA1, EIF4B, TPM3, LCOR, FAT1, RBPJ, TNS1, HOOK2, NGLY1, SPAG9, BIRC3, RPL3, APLP2, YTHDC1, UBA6, PICALM, ADAM9, GRK3, EEF2, WNK1,
KMT2C, NCKAP1, LSM14A, FNDC3B, MLLT10, TNFAIP3, EEF1A1, PPP1R15A, DHX15, ZNF292, SLC11A2, PIK3C2A, IGF2, FMNL2, PRKAR1A, FAM13A, SRRM1, RAB6A, PKM, TPD52, MACF1, SCD, ADM, NFATC2, QKI,
MYO6, SCAF11, AHSG, NEDD4L, GIGYF2, GOLPH3, MSI2, UACA, SLC41A2, TOP2B, MAP2K1, BNIP3L, SRRM2, PCBP2, HNRNPR, MYH9, ARRDC3, SEC31A, WWC2, EFNA1, NUP58, RBM33, ITGA6, RANBP9, CHD7

Decreased expression (100):
- GPC3 (glypican 3)
- APOB (apolipoprotein B)
- TM4SF1 (transmembrane 4 L six family member 1)
- A2M (alpha-2-macroglobulin)
- FN1 (fibronectin 1)
- TPT1 (tumor protein, translationally-controlled 1)
- NKD1 (NKD inhibitor of Wnt signaling pathway 1)
- EHBP1 (EH domain binding protein 1)
- ACSL4 (acyl-CoA synthetase long chain family member 4)
- RPS6 (ribosomal protein S6)
- PLCB1 (phospholipase C beta 1)
- MAML2 (mastermind like transcriptional coactivator 2)
- ITPR2 (inositol 1,4,5-trisphosphate receptor type 2)
- NPAS2 (neuronal PAS domain protein 2)
- RPS24 (ribosomal protein S24)
- ITGA2 (integrin subunit alpha 2)
- ITGAV (integrin subunit alpha V)
- RERE (arginine-glutamic acid dipeptide repeats)
- ZMYND8 (zinc finger MYND-type containing 8)
- GAPDH (glyceraldehyde-3-phosphate dehydrogenase)
- GPAM (glycerol-3-phosphate acyltransferase, mitochondrial)
- PTCHD4 (patched domain containing 4)
- UBE2D2 (ubiquitin conjugating enzyme E2 D2)
- EGR1 (early growth response 1)
- IGF1R (insulin like growth factor 1 receptor)
- DNAH17 (dynein axonemal heavy chain 17)
- RPL37A (ribosomal protein L37a)
- TNFSF14 (TNF superfamily member 14)
- STAT1 (signal transducer and activator of transcription 1)
- DOCK4 (dedicator of cytokinesis 4)
- GNAS (GNAS complex locus)
- ABTB3 (ankyrin repeat and BTB domain containing 3)
- RPS8 (ribosomal protein S8)
- ATP1B1 (ATPase Na+/K+ transporting subunit beta 1)
- RBM39 (RNA binding motif protein 39)
- SMAD3 (SMAD family member 3)
- ACTN4 (actinin alpha 4)
- RRBP1 (ribosome binding protein 1)
- GCC2 (GRIP and coiled-coil domain containing 2)
- FARP1 (FERM, ARH/RhoGEF and pleckstrin domain protein 1)
- ROCK2 (Rho associated coiled-coil containing protein kinase 2)
- RPL31 (ribosomal protein L31)
- GNB1 (G protein subunit beta 1)
- RALY (RALY heterogeneous nuclear ribonucleoprotein)
- IER3 (immediate early response 3)
- AGO2 (argonaute RISC catalytic component 2)
- FTL (ferritin light chain)
- VCL (vinculin)
- RPLP1 (ribosomal protein lateral stalk subunit P1)
- ZNF644 (zinc finger protein 644)
- HSP90B1 (heat shock protein 90 beta family member 1)
- DDX5 (DEAD-box helicase 5)
- AMBP (alpha-1-microglobulin/bikunin precursor)
- PDGFB (platelet derived growth factor subunit B)
- DHRS3 (dehydrogenase/reductase 3)
- EML4 (EMAP like 4)
- MBNL3 (muscleblind like splicing regulator 3)
- LMCD1 (LIM and cysteine rich domains 1)
- SLC6A14 (solute carrier family 6 member 14)
- TIMP1 (TIMP metallopeptidase inhibitor 1)
- NCOA7 (nuclear receptor coactivator 7)
- SAMD4A (sterile alpha motif domain containing 4A)
- MARCKS (myristoylated alanine rich protein kinase C substrate)
- MT2A (metallothionein 2A)
- GPC6 (glypican 6)
- CHD6 (chromodomain helicase DNA binding protein 6)
- RIGI (RNA sensor RIG-I)
- NFATC3 (nuclear factor of activated T cells 3)
- RPS19 (ribosomal protein S19)
- BMPR2 (bone morphogenetic protein receptor type 2)
- WWP1 (WW domain containing E3 ubiquitin protein ligase 1)
- RPL38 (ribosomal protein L38)
- ARL5A (ARF like GTPase 5A)
- NINL (ninein like)
- CCDC146 (coiled-coil domain containing 146)
- ITIH2 (inter-alpha-trypsin inhibitor heavy chain 2)
- RAPGEF5 (Rap guanine nucleotide exchange factor 5)
- LRMDA (leucine rich melanocyte differentiation associated)
- UGDH (UDP-glucose 6-dehydrogenase)
- LOC112694756 (uncharaterized LOC112694756)
- GK (glycerol kinase)
- NPR2 (natriuretic peptide receptor 2)
- NRIP1 (nuclear receptor interacting protein 1)
- EPAS1 (endothelial PAS domain protein 1)
- TNS3 (tensin 3)
- MBD5 (methyl-CpG binding domain protein 5)
- PEG10 (paternally expressed 10)
- RRAS2 (RAS related 2)
- RUNX1 (RUNX family transcription factor 1)
- FRMD5 (FERM domain containing 5)
- PTPRF (protein tyrosine phosphatase receptor type F)
- FOXN3 (forkhead box N3)
- APOE (apolipoprotein E)
- RPL26 (ribosomal protein L26)
- CNKSR3 (CNKSR family member 3)
- SNTB1 (syntrophin beta 1)
- VPS54 (VPS54 subunit of GARP complex)
- SYN3 (synapsin III)
- RBM25 (RNA binding motif protein 25)
- EIF2AK2 (eukaryotic translation initiation factor 2 alpha kinase 2)
